Set: PLOD3
Species: Homo sapiens
Database: Harmonizome dataset LINCS L1000 CMAP CRISPR Knockout Consensus Signatures
Description: procollagen-lysine, 2-oxoglutarate 5-dioxygenase 3. The protein encoded by this gene is a membrane-bound homodimeric enzyme that is localized to the cisternae of the rough endoplasmic reticulum. The enzyme (cofactors iron and ascorbate) catalyzes the hydroxylation of lysyl residues in collagen-like peptides. The resultant hydroxylysyl groups are attachment sites for carbohydrates in collagen and thus are critical for the stability of intermolecular crosslinks. Some patients with Ehlers-Danlos syndrome type VIB have deficiencies in lysyl hydroxylase activity. [provided by RefSeq, Jul 2008] (NCBI Entrez Gene Database, 8985)
Link: https://ncbi.nlm.nih.gov/gene/8985
Set type: gene perturbation
Association: gene-gene associations by differential expression of gene A following perturbation of gene B
Measurement: gene expression by L1000 assay

Increased expression (250):
AQP3 KRT7 CSTA NIBAN1 DNAJA3 SERPINF1 S100A8 SCGB1D2 KYNU CTSH LCN2 KAZN DHRS2 XIC SCGB2A2 DLK1 NKG7 LITAF DNAJC12 TNFSF10 VTCN1 FGFR3 PLK2 C1orf115 SELENOP
EPHX1 VCAM1 RNF167 TACSTD2 TMEM45A COG7 MMP7 STK26 FAM234B SPON2 SLC25A14 CXCL9 LYN CNPY3 STXBP2 AMIGO2 CSRP3 S100A9 KMO G6PD CRISP3 ALCAM CFB SCGB2A1 GPNMB
DNM1L LSP1 GCLC MSRB1 GTPBP8 ARF3 MEIS2 HMGCS1 THBD H1-0 EREG HS2ST1 SLC38A1 CADM1 SLCO4C1 SMG7 MT1F HIRA INTS6 NUPR1 C5 MLPH PDGFD PIP4K2C PKIG
IDO1 CRYM MAP7 GALNT14 NRGN PMM2 TRMT2B KRT23 CHI3L1 ARG2 DENND2B SLCO3A1 KRT14 PRKCI RNPS1 IL1RN SMURF2 DGKZ BASP1 SLCO1B3 AKR7A2 GPX3 LDB2 SLC37A4 INPP5A
MT1G NLRP2 GNMT CCL5 CYP4F3 PRG2 DDAH1 SOBP GINS1 QPCT CXCL10 SPINT2 ERI2 NADK WT1 COG2 SF3A2 BEX3 RFC5 MGAM GZMK WASF1 SOD2 ALB CLEC2B
TXLNA PRPF4 RAB21 SREBF1 HOMER2 SORT1 APMAP PRPS2 SPRED2 SNRPB ZNF512B SKAP2 FRY MMP13 ZNF652 RAPSN ADA EMX2 ALDH4A1 BIK ANXA10 ENAH ACTN1 LYZ CORO1C
UGCG SMAD3 KRT17 ITCH ACP5 HAL PLBD1 SOAT1 CCDC47 UPK1B ACP2 GYG1 PDXK PPP1R3C THAP12 NOS3 ALPL NXN GLUD1 SERPINI1 ARMCX6 FXYD2 GNA11 RAB31 CBFA2T3
ZC3H12A MLF2 MRS2 GBP1 PBX1 RHOB CALML5 MMP9 CD36 UGDH CEACAM8 TMED3 TNS3 TSPAN4 SLC15A2 TNFAIP8 CDC27 RABGAP1L SINHCAF KRT18 SLC27A2 PSME4 HPN PON3 MXRA7
NNMT SYT17 BAIAP2 CD81 SLC5A6 MRPS10 KCNJ15 INPP4B YARS2 GAL P3H2 TUFT1 PTGER4 CEP70 LRRC17 NSL1 PRSS21 PHACTR2 MS4A3 ALG6 MTCL1 WWC1 PKM KIT C2
TIPRL DZANK1 BCL2L1 DNMT3B STOM PIP5K1A BCAT2 KDM6B TBC1D9 JTB MAST4 RPS6KB2 PTK7 MED13L FASN SDCBP IDS PXDC1 RAP1GAP2 AMDHD2 ETNK1 COXFA4L2 CST3 DGCR8 MT1M

Decreased expression (249):
LGALS4, TSPAN8, ID2, PLOD3, BAMBI, ATP1A2, NT5E, EPB41L3, CEACAM5, GREM1, MAGEA3, FIS1, GPA33, CCN2, S100B, PMP2, POSTN, EIF1AY, SYNM, ME2, TXN, TMEM255A, PRDX2, HSPA1A, RGCC,
BHLHE41, KRT20, CLDND1, ID3, RHOBTB3, CDH17, CHMP2A, ATP10B, S100A10, ACAA2, DLD, HOXB6, LRRN3, DCHS1, ITGA6, CYTIP, HBB, BMP4, SORBS1, SLC26A2, TXNIP, TFF3, MMP12, NRCAM, CD52,
RPS4Y1, RBM34, EMP1, ITM2C, EGR2, GET1, SPRY2, SLC26A3, HTATIP2, SUCLG2, CD99, SSBP1, CYC1, ZNHIT1, MEP1A, ZKSCAN1, HEPH, TPPP3, RARRES2, DSG3, VPS28, COPS6, SORL1, EEF1A2, KDM5D,
NCK1, CALML4, RB1, CRYAB, PLP1, WIPF1, RASA4, PSMD10, MOXD1, LGALS3BP, EIF6, POLR2J, VIL1, POU2AF1, NR4A2, GSTK1, KLF6, UQCRH, PRKCA, SKIC8, VCAN, PELI1, SATB2, CEACAM7, MAB21L2,
PTPRZ1, KRCC1, MBD2, ATP5PD, MUC13, GNAI1, USH1C, HSBP1, WNT5A, PIGP, PIP5K1B, FERMT1, CCNG1, SCRG1, FHL1, ATP8A1, PTPRN2, CDCA4, TNFRSF17, PTCH1, THYN1, ITIH5, CXCL8, FABP1, SPARC,
ATP5IF1, MDK, DDX3Y, PAN2, UGT8, EMC2, DDX11, TUBB2B, TADA2A, MIA, NTRK2, ECPAS, HERPUD1, MUC2, PBX3, MRPS33, HOXB7, RPL26L1, PCBP4, GIMAP4, TOMM20, AOC1, ATP2A2, METRN, SAP30,
SLC39A6, TFPI2, HEY1, SSPN, MAGEA12, FOXF1, LEF1, WNK1, HSPE1, ANXA2P2, TPM2, ARPC1A, EFEMP1, HBP1, JAM3, SULF1, CEP170, TMEM243, IMPDH2, SEPTIN8, RSRP1, SCD5, PCDH9, RARRES1, UBE2E3,
RHOA, LPXN, BEX1, IRF4, DNAJB9, IRS2, SLC4A4, SLAMF7, ARL6IP5, RGS1, CAST, ITPRID2, INHBA, LAMA4, NDUFV2, SRI, MSRB2, XPO7, ZMAT3, ZNF536, GUCA2A, RGS10, CYTL1, AP1S2, SEMA3B,
LAMA2, SLIT2, ATP5F1C, ADH1B, PLLP, GUCY2C, CLCA4, C8orf33, YIPF5, AHNAK, TFDP1, EPS8L3, SGCE, NTM, CTNNA1, FAM30A, SERPINB5, ADD3, PFKFB3, ACTB, NELL2, CAV2, CSTB, TFF1, SYNE3,
MAP4, HSPD1, PON2, HBEGF, PSMC2, DDR2, PIEZO1, TENM3, FXYD5, COLEC12, PLEC, DES, ANXA2, SOX11, CLIP3, FGF1, CDX1, IVNS1ABP, TMEM176B, OLFM1, CAPZA2, STON1, TLR4, HSP90B2P
